# THOC3

Organism: Homo sapiens
Source: Harmonizome dataset CM4AI KOLF21J CRISPRi Gene Perturbation Atlas
Set type: gene perturbation
Association: gene-gene perturbation associations by differential expression of gene A following perturbation of gene B
Measurement: gene expression by RNA-seq

THO complex 3. This gene encodes a component of the nuclear THO transcription elongation complex, which is part of the larger transcription export (TREX) complex that couples messenger RNA processing and export. In humans, the transcription export complex is recruited to the 5'-end of messenger RNAs in a splicing- and cap-dependent manner. Studies of a related complex in mouse suggest that the metazoan transcription export complex is involved in cell differentiation and development. A pseudogene of this gene has been defined on chromosome 5. [provided by RefSeq, May 2013] (NCBI Entrez Gene Database, 84321)

Increased expression (370):
GAGE10, HCK, EIF3CL, FLT3LG, CYP3A43, ADAT3, MRO, HLA-DOB, LCP1, ABO, NGEF, TMIE, LAMP3, NRBP2, CNBD2, PIK3IP1, INHBE, CD6, DNAJC4, SLC24A5, HSPB2, NOX3, NME5, F5, MYOZ1,
WNK4, PRDM1, PNMA8B, CYSRT1, RHOJ, MMP26, ACADL, EBI3, PSTPIP1, PCSK1, C12orf42, TRPC7, CYP2D6, CSTL1, MANSC4, MID2, ACRBP, FLI1, GYPB, EMCN, NFAM1, DAPP1, LRRC56, PCDHB4, PCDHB6,
LYST, DPEP2, SLC4A9, PNMA5, RASSF10, CAPN14, MSC, SNAI2, SMCO2, LMO1, EPPIN, ALPK2, SPINK14, TREML1, CRYGB, PRR22, LPO, ITIH2, RASSF6, HMX1, LGALS9, LY6S, RAC2, HLA-DPA1, LVRN,
C8orf74, PTGFR, FAM216B, NOTUM, IL18R1, HES2, DEFB124, PCDH9, SLC22A7, GLRA3, PAEP, CRH, TMEM82, SPHK1, WASL-DT, MLN, OR6C68, LPIN3, APOBEC3H, TMPRSS4, PCP4L1, CIMIP2B, CLEC6A, TUBA4B, CNTN5,
DYNAP, SOAT1, NPIPB7, GPR83, PABPC1L2A, ALX4, ST6GALNAC2, AVPR1A, KIF1C-AS1, CIMAP1D, SMIM35, TMEM272, CIBAR2, TENT5D, ELOA2, TEKTIP1, MATCAP2, CCDC198, LOC112694756, MISP3, NECTIN4, OTOA, ROPN1B, VCX3A, CACNG2,
MS4A6E, GJA3, FOLR1, ELF4, ABCC3, NOTO, VTN, USP26, SCG2, SPAM1, CELF6, NCMAP, NXPH3, DNASE1L2, CD160, NRN1, MAP3K6, USH1G, EXOC3L4, SCRT2, HCN2, SP140, OR51B2, TNFRSF18, IFIT2,
GGT5, RHOXF2, KLHL33, NKX2-4, PCDHA2, TMEM229A, OR2A1, DNMT3L, OR2A42, MSR1, CLEC4D, IFI16, TRADD, TMEM204, WFDC8, WFDC5, TMIGD3, ZNF547, GET4, HSD17B8, HCLS1, SEL1L2, FBXL22, KCNJ10, SSC5D,
PCDH17, EPO, AGXT2, NUTM2G, ACKR2, SLFN12L, DXO, NACA2, RAD51AP2, KCNK3, IGFBP7, CST7, LCT, SHOX2, MRLN, EDN2, PCDHGB7, S100Z, RORC, GCOM1, MFSD6L, ADORA1, BTNL9, GABRD, ADGRA2,
CPZ, NCR3LG1, DYDC1, OR4E2, ADAM11, HLA-DMB, ARHGAP40, MEIS2, NLRP8, NLRP7, SERPINB8, GGN, TMEM88, MS4A12, IRX5, GBX2, HIGD1C, ZNF487, ZC2HC1B, PSD2, ITGAM, ZNF835, CCDC78, LRRN4, DKK1,
LANCL3, OR52I2, FRMPD1, NELL1, ACSBG2, A1CF, AMH, GLRB, THEM6, CTXN2, LRRC31, DEFA5, TMEM253, TMEM215, ADGRL4, CFAP126, OR4D1, SDR42E2, ANGPTL3, NT5C1B, PF4V1, KITLG, SREK1IP1, DESI2, AKR1D1,
PKHD1, VDR, LRRC37A, SH2D5, VGF, LYPD1, SLC35A3, ELP4, FAM171A1, SLC25A21, ATP9A, CAPN13, KDM1A, BIN1, DOC2A, REC114, SH2D2A, OPHN1, TOMM40, DVL2, PCDH18, MUC4, CWC22, FZD2, CPLANE1,
SLC25A25, NSMCE4A, BRI3BP, PANK2, CNGB3, TFE3, DDX60, ZNF57, DOCK8, MRPS10, FERRY3, RP9, ODAD2, H1-2, VAMP7, SH2D3A, PSMB10, OLFML3, DAW1, MC1R, MCF2L, NRP1, SEMA3D, C1QTNF3, C3,
FBXO48, LIN7B, CACNA1G, GHRL, ZNF454, FGFRL1, MMP16, CPXM2, KMT2E, SLC1A3, FBLIM1, SPIDR, ADM, KRR1, TMEM50B, GLRA2, PIGN, FBXO42, BRMS1L, PRKD3, ZNF649, AMDHD2, BLM, TPD52, UQCC1,
KEL, MRPL17, GTF3C3, MEF2C, HACD3, SLC30A7, SUB1, ARID1B, ZCCHC8, FAXC, COP1, ATP6AP2, RMND5B, METTL25, MARCHF2, MYNN, KRT18, SLIT1, C19orf53, ZNF517, CENPM, FIBCD1, CENPO, DLG3, C22orf23,
NDC1, PAK1, DIP2C, SLC35D2, FBXO44, PKM, STARD3NL, CCDC77, DCTD, CASP8AP2, KLHDC8B, NUAK1, SEMA5A, STIM1, POLD1, ESRRA, CDK6, SOX3, GPATCH8, WDR26

Decreased expression (175):
KCNK17, ZNF597, TTPA, PRSS35, FOS, DEGS2, SLC5A11, RASGRP3, MAB21L1, CFAP144, CDH15, DNAH6, MTTP, CSRP1, INPP5J, LIMS2, NAGS, AK8, SFN, CYP4Z1, CYP2J2, GAL3ST1, DIO1, GPR22, ATXN7L2,
ATP12A, RGPD8, ART4, RAPH1, LDB3, MRGPRF, TUBA1C, PLCD4, BHMT, ADGRD2, LOC122539214, STX1A, XKR7, CLTRN, LHX6, ZNF70, ABCA3, BEST4, PABPC5, SIRT3, FER, SLC39A14, PRDM4, RANGAP1, RIT2,
ZNF773, ENDOV, RARA, MDM4, CCNE1, TAFA5, KIAA0232, H3C12, LRRC14, TTC31, SLC38A6, EBLN2, RTN2, QSOX1, DISC1, CCL2, NOTCH2NLA, ELF3, ZNF227, COL6A3, LRP3, PHEX, NEK10, ADAMTS13, CD82,
HDAC11, TMF1, C2orf69, IRAK4, EIF5AL1, AIFM2, POLA1, XYLT1, MKLN1, ATP5F1B, GOLIM4, SOHLH2, VKORC1L1, GOLGA5, ABHD13, DKC1, NUTM2E, ATP10D, GAS1, RASL12, SPARCL1, PPTC7, TMUB1, HSBP1, ERLEC1,
C16orf96, SET, ANKRD54, PMVK, KIF6, TRIM27, NSMF, JPH3, PIP4K2B, HID1, PAPPA2, DHRS4, PWP1, AKT2, PFKM, TAFA2, NIT2, APOC1, ATP6V0B, RHOT1, IMP4, ZBTB35, ZNF695, POLR2L, PIDD1,
SMO, POLR1G, FBXL19, ROCK1, CLN6, QPCT, KIF9, CAMKK2, PCYT1B, PPIH, SLC3A2, SIPA1L2, RAB34, SKIC2, CD58, MBLAC2, NDUFAF8, CORO2B, ALG2, ARFRP1, CABLES2, TSEN2, SMIM10L2A, P2RX4, RNASEH2B,
FSIP1, AP1M2, NDUFS7, PHYKPL, CERS6, NKX1-2, MMP24OS, TMEM160, C1orf52, PPP1R1C, TBC1D20, ASCC3, MTX3, FBXO31, TRNP1, ABCA5, KHSRP, EIF2D, TRIM62, GDI2, DYRK1A, MRPL1, GGT7, TEAD1, GAS2L1
